# KDR knockdown 96h A549

Organism: Homo sapiens
Source: Enrichr library L1000 Kinase and GPCR Perturbations
Set type: genes differentially expressed after knockdown, knockout, mutation or overexpression of the named gene
Resource: https://clue.io/

Up-regulated or higher (300):
OR1F2P SPICE1 MMP27 C2orf42 ATP11A FGF5 EEA1 GALT ALX3 GABARAPL3 PPP1R3A VPS13D CBL RPL7 MIP SLC19A4P CYP2R1 DOCK3 NACA2 CD84 PBRM1 FGF12 LCOR TRPC7 GH2
DYM C5AR2 GARNL3 CRYBB1 TAOK2 GPX5 KMT2A DAGLA FAM13C MAPK4 NPEPL1 H3-4 MCFD2 ESS2 CACNA1C LINC01711 SNX13 MZT2B WSCD2 BAZ2A CYP26A1 NXF2 CSGALNACT2 LOC729164 RPL35A
ZNF44 EXOSC1 ZNF768 NEU3 TMEM63A ZNF74 RFXAP CCDC93 SPIN2A SLC6A2 PYGO1 SLC7A5 CFAP68 TEX41 ABCC9 FLJ42627 VENTXP1 NRP1 PTPRJ GRM6 ACVR1B USP27X IL9R ZIC4 SENP6
DLC1 MAGOH2P INTS1 TAS2R8 ANO1 PSMD4 H4C6 NPHP1 KRTAP4-7 KCNC1 COPA MBTD1 CELF3 TBX6 RPS6 PAX4 ZNF224 KLHL35 GHSR KCNK13 TUBB7P TRPC3 BCL2L2 H4C13 EDA
CCAR2 FLJ13224 ACTL7A FLT1 ZNF674 SYNJ2 OR2J2 GJA5 LILRP2 PHF8 SOX1 ECE1 KANK1 INSL6 SARDH SP3P SPATA31F2P PARD6A ARNT PPARD ZC4H2 PNLIPRP2 GP6 GPR45 ZNF701
MARK2 SHANK2 POFUT2 ADORA1 THPO TAAR2 H3C12 MBL1P TAS2R7 L3MBTL1 SMAD5-AS1 CNR2 OR3A2 PCDH11Y MMP26 OR2H1 LCN2 ZNF749 DDR1-DT SRRM2 LOC647070 SIK2 CFAP46 TRPC4 FBXO22
PCNX1 MECP2 FBXW10B ARSD PDE12 CTBP2 MAPK8IP3 RAD21L1 LATS1 LOC100130354 EIF5A2 ASCL2 UBR2 H4C7 RPA4 LOC100507164 MTRF1L COQ8B ETV1 EPM2A LEMD3 GON4L RAB40A NABP1 ZNF3
MTNR1A HUWE1 DCLK2 GNL3LP1 PDE4C GFPT1 PKD2L2 PREX2 C2CD2L RFX3 ITSN1 NCS1 EXOC6B DOP1B GNG13 KCNH6 ZNF43 OXCT1 OSBPL7 HINFP NR5A1 GTPBP2 LAX1 DDO ANP32CP
YIPF4 GPR75 PDE6B NF1 MRGBP PTGDR2 KCND1 FOXB1 SHBG ABCB4 MOCS3 LILRB5 CACNG5 OR7C1 ZNF550 LINC00474 MUSK OR1E1 MASP1 JAK3 TNP2 ETV3 KIAA1654 NDUFAF5 SLC2A4
RPS6KA6 RARS2 KIAA0087 ZC3H7B RORB RAB3GAP1 NPAT ADAMTSL4 HSF2BP MCF2 DRD3 ZXDB FAM204A SPAG11B PDCD1LG2 CSF2RA SYT12 NUDT7 RRN3P1 JPH3 IGSF9B URB1 EFNA2 TAF1 GPR157
GRIK2 MTUS2 FAM149B1 FBXO41 ADAMTS6 TOB2 RIMS2 P2RY4 ARSB PCDH11X CEP41 DNAH2 RPS2P45 ZBTB1 MSANTD2 OR11A1 PDCD6 TAS2R9 SIGLEC8 TBXA2R GRIA1 KIDINS220 TACR1 OR2F1 VPS53
STXBP5L SPATA31C2 TRBC2 RNF32 PCDHA6 ALOX15 HES2 PADI4 CMKLR2 C2CD3 ZNF221 PDE6C PKD1 ZNF154 PFDN4 CRHR1 SUGP1 LPAL2 IFNA6 CRYBB2P1 MS4A2 NFE2L2 IFNW1 LOC100287483 FRMD4B

Down-regulated or lower (300):
ABCF2 ACAD10 ACTR5 ADAM20 ADCK2 ADGRE3 ADPRH AGFG1 AKAP7 ALOXE3 ANGPT4 ANKS1B AOC2 APAF1 ASF1B ASIC3 ASIC4 ATAD5 ATMIN ATXN7L1 BAP1 BFSP2 BMAL1 BNIP1 BRF1
CABP5 CACNA1B CAMSAP1 CAPN10 CAPN11 CCHCR1 CCIN CDC25A CDC25C CDCA8 CDK19 CDKN2D CEMP1 CENPF CEP131 CFAP70 CHAF1B CHRNA2 CHRNE CLCN2 CNOT9 COIL COL19A1 CORT COX10
CPLX2 CRYBB3 CRYGC CSTPP1 DCAF15 DCTD DDX28 DGKQ DHX29 DLGAP2 DOLK DPF1 DPF3 DPH2 DRD4 DRG2 DUS2 EFCAB11 ELP1 ENTPD2 EXD3 F12 FAM174C FAM66D FANCC
FGF6 FKBPL FNDC8 FOXN1 FRMD8 GABRR2 GCGR GEMIN4 GIPC1 GLE1 GPR135 GPSM3 GRIP1 GRTP1 GSK3A GUCA1B H2BC15 HEMK2 HJURP HMGXB3 HNF1A HNRNPU HOXC13 HOXD13 HROB
HSD17B11 HSPA4L HSPB1 HTR5A HTR6 IFNAR2 IGHG1 IL3 IMPG2 IRGC ISG20L2 ITGAL ITPK1 KATNB1 KAZALD1 KCNA2 KCNF1 KCNQ2 KIAA0586 KIF25 KIR3DX1 KPLCE KRT19P2 KRT3 KRT35
KRT38 KYAT1 LARGE1 LBX1 LGALS13 LHX5 LIG3 LIM2 LLGL2 LOC100130741 LOC100506469 LOC440792 LONRF3 LRRC61 LSM5 LUC7L2 LYRM9 MAPKAPK5-AS1 MARF1 MAS1 MCRS1 MECR MED7 MKRN2 MLYCD
MPPE1 MRPL34 MRPS2 MRPS28 MTMR4 MTMR8 MUC8 MVK MXD3 MYC NARS1 NCAPH2 NCLN NECTIN1 NIPSNAP1 NKAIN1 NKX2-8 NME1 NMNAT2 NOC4L NOL12 NR2F6 NUP214 OCEL1 OCLM
OCRL OPA3 OR10C1 OR5I1 OSBPL10 P2RY1 PAGR1 PAK4 PCYT1B PECR PES1 PFN1 PHB2 PIERCE1 PIGO PIK3C3 PKD2L1 PKMYT1 PLA2G3 PLAAT2 PLK4 PMS2P3 POLDIP3 POLR3F POU4F2
PPIB PPIH PPM1A PPP1R26 PPP1R8 PPP2R2A PRAMEF11 PRM1 PRORP PRRG2 PRX PSMB5 PSPN PTGS2 PTPN6 PTPRS PUF60 PYCR3 QPCTL RAD54L RAF1 RECQL5 RGN RMI1 RNF208
RPA2 RPL23AP53 RPLP0 RPN1 RPS15A RPSA SAP30 SCN5A SDHB SDHC SEMA4G SENP2 SFI1 SH3GL1 SHPK SLC24A1 SLC39A9 SMAD6 SMPD3 SNTB2 SNX6 SPATA20 ST8SIA2 STUB1 TARBP2
TBL2 TBX4 TCTN3 TDP1 TEC TEDAR TEX2 TFG TFIP11 TGFBI THRA TNFRSF1A TNNT2 TOLLIP TOP3A TPSG1 TRAF3 TRAIP TRMO TROAP TRPM8 TSPAN9 TTC21B TTLL12 TUB
TYRO3 TYW1 UBXN2B UGDH ULK2 UNC119 UNC45A UPK3A UQCR10 USP48 WNT8B XPNPEP3 XPO4 YBX3 ZBTB14 ZDHHC3 ZFP64 ZFPL1 ZNF142 ZNF197 ZNF24 ZNF324B ZNF384 ZNF467 ZWINT
